# DETA NONOate 24890998 mouse GSE22087 sample 3211

Organism: Mus musculus
Source: Enrichr library Drug Perturbations from GEO
Set type: genes differentially expressed after treatment with a drug or compound
Resource: http://www.ncbi.nlm.nih.gov/geo/

Up-regulated or higher (600):
1110028F18Rik, 1110038B12Rik, 130004C03, 1500009L16Rik, 1600025M17Rik, 1700001K19Rik, 1700007E05Rik, 1700010L04Rik, 1700011B04Rik, 1700012B09Rik, 1700016P04Rik, 1700018A04Rik, 1700022A22Rik, 1700027J07Rik, 1700061E18Rik, 1700065D16Rik, 1700084F23Rik, 1700091H14Rik, 1700092E19Rik, 2310035P21Rik, 2410003I16Rik, 2610027K06Rik, 2610307P16Rik, 2700078F05Rik, 2900064B18Rik,
3110009F21Rik, 3110049I03Rik, 4833405L11Rik, 4930414F18Rik, 4930431C11Rik, 4930442E04Rik, 4930455H04Rik, 4930470B04Rik, 4930473A02Rik, 4930480G23Rik, 4930483K19Rik, 4930503L19Rik, 4930519F16Rik, 4930524B15Rik, 4930524B17Rik, 4930532I03Rik, 4930550C14Rik, 4930572G02Rik, 4931407J08Rik, 4931432E15Rik, 4932422M17Rik, 4932702M13Rik, 4932703K07Rik, 4933414I15Rik, 4933424H11Rik,
4933424M12Rik, 4933430N04Rik, 4933431K23Rik, 4933437I04Rik, 4933439N06Rik, 5430414B19Rik, 5530401A14Rik, 5730420D15Rik, 5830410O09RIK, 5830435N06Rik, 6030498E09Rik, 6430500D05Rik, 8030442B05Rik, 8030474K03Rik, 8430437L04Rik, 9030420N05Rik, 9030613N10Rik, 9130401L11Rik, 9530025L08Rik, 9530071P10Rik, 9830004L10Rik, A130071D04Rik, A130078K24Rik, A530030E21Rik, A530058O07Rik,
AA407331, AA517545, AA763515, Abca1, Abhd2, Abra, Acnat2, Acoxl, Adam2, Adam6b, Adamts1, Adgb, Adm, Adra1a, Agmo, Ahnak, AI317158, AI481207, AI661384, AI845619, AI847159, AI848615, AIM1, Akap4, Alpk2,
Ambp, Ampd3, Angptl3, Angptl4, Ank2, Ankrd33b, Ankrd55, Anxa9, Aqp7, Arid5a, Armh2, Arpc1b, Artn, Asb9, Asic3, Astx5, Atf3, Atp13a3, AU015619, AW046200, AY702103, B3gnt5, BB031773, BC018473, BC024139,
BC030343, BC053393, BC089491, BC100530, BC147527, Bcas1os2, Bcl2a1a, Bdkrb2, Blvrb, Btg2, C030005H24Rik, C030005K15Rik, C030011I16Rik, C130079B09Rik, C130090I23Rik, C530030P08Rik, C630050I24Rik, C76669, C77144, C77973, C78142, C78452, C78516, C78662, C78878,
C79250, C79657, C80060, C86400, C87487, C87882, C8g, Ca3, Cabp7, Calhm5, Cbr3, Ccdc122, Ccdc201, Ccdc42os, Ccn1, Cd177, Cd44, Cd68, Cd86, Cdh3, Cdkal1, Cdon, Cdx1, Ceacam14, Cebpb,
Cerkl, Ces2g, Cfap65, Cftr, Ch25h, Chaserr, Chrna2, Chrnb4, Cldn11, Clec10a, Clec2g, Cln5, Cnn1, Cnn2, Cobll1, Col9a2, Copz2, Cpa5, Cpeb1, Cplx3, Crabp2, Creb3l4, Crybb1, Csf2, Csta2,
Cth, Cxcl10, Cylc1, Cyp3a16, Cyp3a44, D11Ertd326e, D15Ertd154e, D15Ertd55e, D16Ertd778e, D18ERTD232E, D1Ertd228e, D1Ertd84e, D2Ertd112e, D2Ertd239e, D2Ertd295e, D4Ertd571e, D8Ertd28e, Dapk2, Dbx2, Ddi1, Ddit3, Ddit4l, Ddx60, Defb6, Defb7,
Dema1, Dhrs3, Dio2, Dmbt1, Dmrtc1c2, Dscaml1, Dsg1a, Dsg1b, Dst, Dusp16, Dynap, E130112B07Rik, E230013L22Rik, E2f6, E330017L17Rik, E330022O07, Ear1, Eda2r, Edar, Efcab12, Efemp1, Efna1, Egr1, Egr2, Egr4,
Eif2ak3, Eif4ebp1, Emd, Emp1, Epha2, Ephx1, Erc2, Ern1, Esm1, Eva1a, F2rl1, F3, F5, Fam13c, Fam217a, Fam81b, Fas, Fbln7, Fbxo32, Fbxw10, Fcgrt, Flt3l, Fnbp1, Fos, Fosb,
Fosl1, Fpr1, Fscn2, Fzd5, Gadd45a, Gadd45b, Gadd45g, Gal, Gclm, Gdf15, Gem, Gfap, Ghsr, Gimap9, Gje1, Glipr1l1, Glod5, Gm1070, Gm10923, Gm11190, Gm13112, Gm14632, Gm15085, Gm15247x, GM16707,
GM17776, GM19818, GM19865, Gm20555, Gm4491, Gm5129, Gm5148, Gm5219, Gm6600, Gm7334, Gm7582, Gm8221, Gm829, Gna13, Gng8, Gngt1, Gpc2, Gpr160, Gpr171, Grap, Grm7, Gsta1, Gsta2, Gsta3, Gsta4,
Gstt3, Gstt4, Gypa, Gzmg, H1f2, H1f4, H2al1e, H2bc13, H2bc4, H4c1, H4c3, H4c8, Hjv, Hmox1, Hoxb13, Hoxd1, Hpse, Hsfy2, Hspa8, Hspb8, Hvcn1, Hyal6, Hydin, Hypk, Ier2,
Ifi202b, Ifng, Iglc2, Igtp, Il13, Il18r1, Il1rap, Il23a, Il6, Iqgap2, Irgm2, Isx, Itga8, Itgam, Izumo1, Jun, Junb, Kap, Kcnn3, Kif18a, Kif2b, Kifc5b, Klf17, Klf4, Klhl4,
Klk4, Klra2, Klrc2, Krt34, Krtap19-5, Krtap6-5, Layn, Lce1l, Ldhc, Lifr, Lig3, Lmntd2, LOC100040645, LOC100043315, LOC100125594, LOC100504796, LOC100505009, LOC101056011, LOC102634034, LOC102640985, Lonrf3, Lpar1, Lrrc19, Lrrc38, Lrrc52,
Lrrfip1, Lrrk1, Ly96, Lyg2, Lyzl4, Maff, Magea7-ps, Map3k7cl, Mcrip2, Mei4, Mesp1, Mest, Methig1, Mettl21e, Mgat4d, Mipol1, Mlph, Mmp20, Mnx1, Mog, Ms4a4b, Mx2, Mybpc2, Myh6, Myo1g,
Myod1, Ncam2, Nckap5los, Neat1, Nectin4, Nes, Nfe2l2, Ngf, Niban1, Arc, Npas4, Nr1d1, Nr1i3, Nr4a1, Nr4a2, Nr4a3, Nupr1, Oaf, Obox1, Obox2, Olfml1, Olig3, Ooep, Oog1, Or4c3d,
Osgin1, Otx2, Pappa, Pate5, Pde3a, Pdk4, Pdlim5, Pdpn, Pdxk, Pglyrp1, Phgr1, Pir, Pla2g7, Plekhm1, Pou4f3, Ppara, Pparg, Ppfibp2, Ppp1r15a, Pramel27, Pramel4, Prdm6, Prl2c2, Procr, Prr11,
Prrx2, Prss59, Psg-ps1, Psg18, Ptgr1, Ptgs2, Pthlh, Ptpn18, Pvalb, Pmp22, Rab32, Rassf8, Rbpms2, Rel, Retn, Rex2, Rhbdd1, Rnf138rt1, Rps13, Rrad, Rsph4a, S100a7l2, S100b, Saxo4, Scgb2b27,
Serpina1a, Serpina1c, Serpina3a, Serpina5, Serpina6, Serpinb8, Serpinb9h, Serpine1, Serpinh1, Sh2d1a, She, Shroom1, Six2, Six4, Slc16a10, Slc16a12, Slc2a1, Slc38a5, Slc39a12, Slc5a9, Slc6a13, Slc7a11, Slco1c1, Smoc2, Smpdl3a,
Snca, Snhg12, Snhg17, Snorc, Snord116, Spag1, Spdef, Sphk1, Srf, Srxn1, Stmnd1, Sucnr1, Sult1a1, Sv2c, Svs6, Sytl1, T, Tagln, Tbc1d1, Tbc1d21, Tc2n, Tcf7l1, Tcstv3, Tead1, Tex56,
Tgfbi, Tgif1, Tifa, Timp3, Tmbim1, Tmco4, Tmem174, Tmem207, Tmem232, Tmprss11a, Tmprss11f, Tmprss11g, Tnc, Tnfaip6, Tnfrsf10b, Tnfrsf12a, Tnni2, Tpbpa, Tpo, Traf3, Trib3, Trpm1, Tsga13, Tspan18, Tyrp1,
Ubash3a, Ubqln3, Ubqln5, Upf2, Usp9y, Vil1, Vmn1r11, Vmn1r25, Vmn2r88, Vmn2r97, Vsig10l, Vtcn1, Wfdc1, Wfikkn2, Whrn, Wnk2, Wscd1, Wwtr1, Xaf1, Zbtb2, Zbtb49, Zfp456, Zfp616, Zfp750, Zfp988

Study: GSE22087
